Organism: Rattus norvegicus
Source: Enrichr library Drug Perturbations from GEO
Set type: genes differentially expressed after treatment with a drug or compound
Resource: http://www.ncbi.nlm.nih.gov/geo/

Up-regulated or higher (238):
Insig1 Cyp2d3 Ebp Atp5f1b Ech1 RT1-A Apoc1 Tkt Cd36l1 Cpt1a Cyp2d2 Hadha Plg Cyp2c22 Igfbp1 Igfbp2 Tkfc Cyp2c6 Hsd17b10 Myl6b Ugt1a7c Tmt1b Slc25a20 Ldha Oat
Acat2 B4galnt1 Fabp5 Fdx1 Thrsp Gapdh Cebpb mt-Co3 Cyp2b15 RT1-CE12 C9 Hacl1 Cdc42 Kynu mt-Cytb Grina Fabp1 Ubc Cox6a1 Ptms mt-Co1 Fuca1 Pex11a Slc27a2 Rxrg
Rpl19l4 Agt Fbp1 Hmgcs2 Eci1 Kyat1 Tmbim6 Ak4 Calm2 Nme2 Bnip3l Ces2 Bsg Hes1 Slco2a1 Avpr1a Cox8a Limk2 Dbi Ndufs7 Cyp17a1 Srebf1 Nr0b2 LOC499355 Fdft1
Rbpms Spink1 Serpina6 mt-Nd5 Slc22a7 Acaa2 Upb1 Amacr Atp5pd Rpl23a-ps20 Rps6ka1 Gpx1 mt-Co2 Atp1b1 Crot Rpl22 Adh5 Cyp2a2 Gne Adh1c Acadm Ppia Fabp6 Dact2 mt-Atp6
Acsl5 Fasn Hpx Por Scd Pabpc4 Mt1a Ephx1 Cyp2a1 P2ry2 Mat1a Krt8 Hadhb Acot2 Fgb Gaa Abcd3 Alpl Litaf Gsta5 Gtf2b Slc6a6 Acox1 Tpst2 Hsd17b4
Rps18 Ttc36 Pdk4 Abcb11 Apoa2 Gstm7 Gpd1 Slc25a1 Pcyt2 Fah Aco1 Bhmt LOC257642 Colq Pxmp2 Psmd11 Acacb Mgst2 Ivd Cyp4a1 Crp Tspo Acsl1 Tufm Acot1
Hp Acox2 Ndufb2 Rpl21 Mdh1 Dlat Tprg1l Scd3 Copz1 Tmem53 Gckr RT1-A2 Cxxc5 Alb Aldh1a1 Kctd13 Crip2 CYP2C6V2 RT1-T24-4 Apoc3 Apoe Stk39 Cyp2c7l1 Atp5po Calr
Kng2 Cyp2b1 Plin2 Acly Mgst1 Mthfd1 Ube2j2 Ap2m1 Gcgr Cyp4a2 Sardh Chkb Pdk2 Tecr Decr1 Cox5b Ehhadh Cyb5r3 LOC501503 Mapk3 Cyp2c7 Ass1 Dynlrb1 Taldo1 Rnase4
Gstk1 Pdlim1 Rpl26 Acat1 Hpd Rpl36al1 Mgst3 Cpa1 Itgb1 Cth Haao Cyp3a23-3a1 Mrfap1 Cd36 Csn1s1 Hmgcl Cpt2 Pomp Acaa1b RT1-CE16 Slc25a51 Ces1c Cox4i1 Cyp2b2 Cyc1
Rps21 Rpl17-ps1 Gnai2 LOC100361879 Decr2 G6pd Sult1c3 Ccnd1 Aldh1l1 F2 Me1 Fau Ctsb

Down-regulated or lower (360):
A1I3, Aadat, Abcc2, Abhd14b, Acsm2, Actb, Actg1, Acy1, Adk, Adra1b, Afm, Agtr1a, Agxt, Ahcy, Ahsg, Ak2, Akr1a1, Akr1c14, Akr1d1, Akr7a3, Alad, Alas1, Aldh1a7, Aldh2, Aldh6a1,
Aldh7a1, Aldob, Ambp, Amy2a3, Apcs, Apoa1, Apob, Apoh, Apom, Aqp9, Arf4, Arg1, Asgr2, Asl, Atp1b3, Atp5f1a, Atp5mc2, Atp6ap1, Atp6v0c, Auh, Azgp1, B2m, Baat, Bdh1, Becn1,
Btg1, C1qb, C1r, C1s, C4b, C4bpa, C4bpb, C8b, Canx, Ca5a, Cd59b, Cd63, Cd74, Cd81, Cdo1, Ces1d, Ces1f, Ces2e, Cfb, Chordc1, Cldn3, Cltc, Clu, Cnn3, Comt,
Cox7b, Mug6, Cpq, Cps1, Cst3, Ctsc, Ctsh, Ctsl, Ctss, Cyb5a, Cycs, Cyp1a2, Cyp2b3, Cyp2c23, Cyp2d1, Cyp2e1, Cyp3a18, Cyp3a9, Cyp4f1, Dbp, Ddt, Ddx3x, Dio1, Dnaja1, Dpyd,
Dpys, Dynll1, Eef1a1, Eef1g, Eif4g2, Elob, Errfi1, Etnk2, F9, Fcgr2b, Fkbp4, Fmo1, Fn1, Fth1, Ftl1, G0s2, Gabarap, Gc, Gclc, Ghr, Gjb1, Glud1, Gnai3, Gnas, Gnmt,
Got1, Gstm1, Gsto1, Gulo, H2az1, Hacd3, Hagh, HBA1, Hbb-b1, Hikeshi, Hmgcr, Hmgcs1, Hnrnpa2b1, Hnrnpa3, Hnrnpf, Hnrnpk, Hsd17b2, Hsp90aa1, Hsp90ab1, Hsp90b1, Hspa5, Hspa8, Hspd1, Hspe1,
Hsph1, Id2, Idh1, Ifitm3, Igfals, Il33, Il6r, Impa1, Itih3, Itih4, Itm2b, Klkb1, Lamp2, Lcat, Lgr4, Lipa, Lipc, Hbbl1, LOC100361259, LOC100361864, LOC100362049, Rps24l7, LOC100363987, LOC100364212, Hba-a3,
Serpina3l, LOC687048, Rpl32l3, Stmp1, Man1a1, Maob, Mbl1, Mbl2, Morf4l2, Mpc1, Msmo1, mt-Nd2, Mt2, Mtarc2, Mtch2, Mug1, Naca, Ncoa4, Ndrg2, Ndufa6, Ndufv3, Nphp1, Nudt4, Nutf2, Onecut1,
Otc, Pah, Papss2, Pcbd1, Pck1, Pdia3, Pdia4, Pdia6, Pebp1, Pfn1, Pgrmc1, Phb2, Pigr, Pim3, Podn, Pon1, Ppib, Ppp1cc, Ppp2r5a, Prdx1, Prdx6, Prlr, Proc, Prodh2, Psma2,
Psma3, Psma6, Psme1, Ptma, Ptp4a1, Ptprf, Pttg1ip, Pzp2, Qdpr, Rab11fip3, Rabac1, Rack1, Raf1, Rap1b, Rbp1, Rbp4, Rpl8l1, RGD1562409, Rpl12l2, Rgn, Rida, Rpl10, Rpl10a, Rpl11, Rpl12,
Rpl13a, Rpl14, Rpl15, Rpl17, Rpl18, Rpl18a, Rpl19, Rpl23, Rpl24, Rpl27a, Rpl28, Rpl29, Rpl3, Rpl30, Rpl31, Rpl36, Rpl37, Rpl39, Rpl4, Rpl41, Rpl5, Rpl6, Rpl7a, Rpl8, Rplp0,
Rpn1, Rpp21, Rps11, Rps14, Rps15a, Rps16, Rps17, Rps2, Rps23, Rps26, Rps27a, Rps27l, Rps29, Rps3, Rps3a, Rps4x, Rps5, Rps6, Rps8, Rpsa, RT1-Ba, RT1-Da, Rup2, Sdc2, Sdcbp,
Sds, Sec61a1, Sec61b, Selenop, Sephs2, Serpina1, Serpina10, Serpina3c, Serpina3m, Serpina3n, Serpina4, Serpind1, Serping1, Sfxn1, Slc22a1, Slc25a5, Slc26a1, Slc28a2, Slc2a2, Slc37a4, Slc40a1, Slc41a2, Slc22a18, Slco1a1, Sod1,
Sord, Spp2, Sqle, Sqstm1, Srd5a1, Ssr3, St6gal1, Sult1a1, Sult2a1, Sult2a2, Sult2a6, Tat, Tcn2, Tdo2, Tf, Tmed2, Tmem205, Tor1aip2, Tpi1, Tsc22d1, Tst, Ttpa, Ttr, Txnrd1, Uba52,
Ubb, Ugdh, Ugt2b, Ugt2b1, Ugt2b15, UGT2B17, Uox, Vtn, Xdh, Ybx3, Zfand6

Set: bexarotene 82146 rat GSE3952 sample 3560
Study: GSE3952
